Gene list: CPC008 VCAP 6H-ncgc00182362-01-10.0
Species: Homo sapiens
Database: Enrichr library LINCS L1000 Chem Pert
Set type: genes differentially expressed after treatment with a drug or compound
Resource: https://clue.io/

Up-regulated or higher (85):
AASS ABCA1 ADH5 AKAP8L ALDOB ALMS1 AMT AMZ2 ANKRD12 APBB2 APOE APPBP2 ARRB2 ASIC2 ATP5MJ BNC2 BSPRY BTN3A3 C11ORF48 C5 CACFD1 CACNA1I CALM1 CALU CANT1
CASKIN2 CCNF CCR3 CD47 CD81 CD93 CDHR1 CENPC CEP97 CLN3 COL11A2 CRISP3 CRTC3 CRY2 CXCR1 DICER1 DMD DNAJC4 DTL DVL1 EML3 EP300 ERAP1 ERGIC3 ERLIN1
FH FOXC2 HADHA HEG1 HHEX HNF4G HOXD9 HSP90B1 HSPH1 INVS ITGA8 KANSL1L LOXL1 LYRM1 MELK MPC2 MYLK NPEPL1 NREP PHGDH PLXNA1 PRB1 PRDX6 PTK2B RETREG2
RFPL2 RGS5 RITA1 SLC35F6 SMC1A SYNGR3 TMEM258 TMEM97 UBE3B ZNF586

Down-regulated or lower (55):
ADRA1A, AGPAT1, ALG6, ATP8B2, ATXN10, BCL7A, CAD, CAMLG, CCKBR, CMPK1, CPA2, CPNE3, DCAF6, DPT, EDEM1, HTR2C, HUNK, HUS1, IDH1, IDH3G, IL16, IL1R1, IRF5, KIAA0509, L1CAM,
LOX, NR2E3, NRIP3, OGFOD3, PAGR1, POLR1HASP, PVALB, PVR, SHTN1, TERF2IP, YRDC, ZNF783, ZNF787, ZNF79, ZNF821, ZNF839, ZNF84, ZNF93, ZNHIT1, ZNHIT2, ZNHIT3, ZNHIT6, ZNRF4, ZP2, ZPBP,
ZRSR2, ZSCAN12, ZSCAN16, ZYX, ZZEF1
